Gene set: adenosine triphosphate 5957 human GSE30903 sample 3221
Species: Homo sapiens
Database: Enrichr library Drug Perturbations from GEO
Study: GSE30903
Set type: genes differentially expressed after treatment with a drug or compound
Resource: http://www.ncbi.nlm.nih.gov/geo/

Up-regulated or higher (271):
ADD3, ADM, ALDOA, ALDOC, ALOX5AP, ANAPC16, ANXA1, AQP9, ARL6IP1, ARLN, ARRDC4, ATF4, BASP1, BCL2A1, BIRC2, BNIP3, BNIP3L, BTG1, BZW1, C3AR1, CCL20, CCL3, CCNI, CD14, CD53,
CD86, CD93, CDKN1B, CEBPB, CERK, CHST15, CHSY1, CLEC2B, COMMD6, CREG1, CRLF2, CTSL, CXCL1, CXCL2, CXCL3, CXCL5, CXCL8, CXCR4, CYTIP, CYTL1, DCAF6, DDIT4, DDX5, DEK, DENND5A,
DNAJC1, DUSP1, DYNLL1, EEF1D, EGR1, EIF1, EIF4A2, ENO1, ENO2, EPB41L3, EREG, ERO1A, EVI2A, EVI2B, F11R, FAM117A, FAM162A, FCGR2A, FCGR2B, FOS, FOSL2, G0S2, GABARAPL2, GBE1, GNA15,
GOLGA8A, GOLGA8H, GPI, GPR160, GPR183, H2AC19, H2AC6, H2BC5, H3-3B, H3P6, HBA1, HBB, HCAR3, HCST, HIF1A, HILPDA, HINT1, HK2, HLA-J, HOXA5, HOXA9, HOXB2, HOXB3, HSPA6, IER2,
IER3, IER5, IL1A, IL1B, IL24, IL6, IL7R, INHBA, ITM2B, JTB, KDM3A, KLF10, KMT2E, LAPTM4A, LAPTM5, LBR, LDHA, LMBRD1, LOC100131564, LOC100134445, LOC100288985, LOC100505584, LOC100510649, LOC154761, LOC727820,
LOC728825, LPCAT1, MALAT1, MAP2K1, MCL1, METRNL, METTL9, MGST1, MIF, MKNK2, MMP1, MRPL33, MRPS6, MS4A14, MT-ATP6, MT-CO1, MT-CO2, MT-ND2, MT-ND4, MT1E, MT1F, MT1H, MT1HL1, MT1X, MT2A,
MXD1, MXI1, MYL12A, NACA, NAMPT, NAP1L1, NARF, NBPF11, NDRG1, NEAT1, NFE2, NFIL3, NGLY1, NINJ1, NOTCH2NLA, NXF1, OAT, P4HA1, PABPC3, PAM, PAN3, PDK1, PFDN5, PFKFB3, PGK1,
PGM1, PIK3AP1, PIK3CB, PILRA, PLAC8, PLAUR, PLIN2, PLP2, PNRC1, PPBP, PPIF, PRKAR1A, PRNP, PTEN, PTGES3, PTGS2, RAB13, RAB27A, RALA, RGS18, RGS2, RHEX, RNASE6, RNASET2, RNF145,
RNF149, RPL13A, RPL17, RPL26, RPL28, RPL30, RPL39, RPL5, RPL9, RPS13, RPS16, RPS20, RPS25, RPS27, RPS4X, RPS8, RPS9, RSRP1, RUNX1-IT1, RYBP, S100A10, SAMSN1, SEC61G, SERPINA1, SERPINB2,
SLC16A10, SLC2A14, SLC2A3, SLC2A5, SLC36A4, SLC38A2, SLC44A1, SLC5A3, SLC7A11, SMIM3, SNAPC1, SNHG6, SRSF5, STK26, SULF2, TAF7, TANK, TENT5A, TFPI2, THBS1, TIMP1, TLR2, TMEM167A, TMEM59, TMEM71,
TNFAIP8, TNFRSF1B, TNFSF15, TOMM7, TPI1, TREM1, TUBA4A, TXNDC12, TXNIP, UBE2R2, VCAN, VEGFA, VKORC1, VMP1, WDR82, XIST, ZFAS1, ZFP36, ZNF292, ZNF395, ZSWIM6

Down-regulated or lower (329):
CD180, MAFB, CORO1C, FGL2, CYBA, ARL8B, DNMT1, ARHGDIB, CTSD, FCGR1CP, CS, PTAFR, CD163, SEC11A, HLA-DRA, GLA, FUCA1, SAMHD1, ISG15, LYZ, BZW2, PSAP, LGALS1, APOBEC3A, FLNA,
UBE2L6, ATP6AP1, HLA-DPA1, CD81, HSPA1A, CTSS, CXCL10, GPX4, TUBA1A, CSF1R, VAT1, LINC00926, TUBA1B, S100A9, INSIG1, DHCR24, HEBP1, FABP5, GAS7, PSMC1, LOC100507328, TMEM123, KCTD12, TMEM138, UCP2,
SGK3, GNB1, CCR5, YWHAZ, RPL21, CCL2, TMSB4X, EPSTI1, HLA-DRB3, ATP6AP2, PEA15, TDP2, NARS1, IARS1, COX6C, WASHC4, PRDX1, LHFPL2, OAS1, GPX1, OAZ1, NPL, PPT1, RPL7A, IDI1,
RPL41, RNASE2, MRPL3, RAP1B, ADAMDEC1, BLVRB, DBI, SERINC5, CD36, PTMA, NAGK, FTH1, HSP90AA1, TFRC, MSN, CTSH, CTSB, CYFIP1, YBX1, ANXA4, ATP5F1E, CCL8, CAPN2, ADAR, ATP5MK,
ARPC2, HSP90AB1, KARS1, ANXA2, IGSF6, ACP5, BST2, OLR1, DPYSL2, IFI6, MFSD1, PLEK, CX3CR1, MYOF, RPS4Y1, GSTP1, RPL3, RFLNB, NACA4P, GABARAP, PHB2, SLC1A3, CCR1, LTA4H, NOP10,
HMGN2, CCL4, LPL, GSR, LIPA, RHOQ, RBX1, WARS1, FCGR1BP, EGR2, TALDO1, EIF4A1, HMGCR, IRF8, EMB, MAPK6, ITGB2, IFI30, LYSMD2, TUBB, TDO2, IFI44L, FADS1, LASP1, UBC,
FPR3, IFIT3, TRIM22, NDUFA12, PFN1, WSB2, RNASEK, ADA, NDUFA1, TNFSF13B, LAP3, RNASE3, CAPZB, HNRNPA1, PARK7, TARP, S100A8, IFITM1, EMP3, FCN1, NTAN1, MX1, VOPP1, CAPG, ATP6V1B2,
TYROBP, CMPK2, HLA-B, ADA2, KMO, LGALS9, CYP1B1, CD63, HSPA8, FDFT1, SLC25A5, CALM2, MAN2B1, TMEM97, CFL1, ATP5F1B, LYSET, ACTB, TMSB10, RAN, LCP1, TOMM6, SLC25A3, TNS3, SLC20A1,
ASAH1, NCF2, MGLL, CYP51A1, SLAMF7, NCF1, MACROH2A1, PLD3, PSMA6, ARL6IP5, GNG5, PSMB1, HLA-DMA, ANXA2P2, NPC2, CYP27A1, APEX1, PAPSS1, ATP6V0D1, CCL24, ACAT2, OLIG1, PSMD14, AIF1, RNH1,
C5AR1, PSTPIP2, GAPT, NCF1C, LMO2, ATOX1, SGK1, ACSL1, NDUFS6, MPEG1, KIAA0930, DDX21, G6PD, GTF3C6, NMB, SQOR, ACTG1, STAT1, MNDA, CD9, STARD7, RPS2, PPIA, FKBP5, TLR8,
RPS18, PSME2, M6PR, CD302, TUBA1C, LACC1, VAMP8, FTH1P5, HLA-DRB1, CYB561A3, HCK, CTSA, RPLP0P6, FGR, S100A6, GCLC, FAM107B, CSTB, RSAD2, HSPB1, NCOA4, COTL1, PTMAP5, TXNRD1, YWHAB,
IFIT1, S100A11, SPP1, HSD17B4, PSMB3, ATP6V0B, ACTR3, CYBB, TNFSF10, PTDSS1, SPINK1, GPNMB, CSTA, TRMT5, LGALS2, EIF3CL, SRGN, MX2, HLA-DQA1, ALCAM, MYD88, GLRX, PLA2G7, LILRB2, HERC5,
SDC2, CALM1, LAMP1, ANXA5, GRN, LY6E, LY86, ARPC5, FDPS, CRYBG1, CAP1, SH3BGRL3, LGALS3, SDCBP, MMP9, ARPC1B, RGL1, FNIP2, SETP4, RPSA, CD83, CD74, ALAS1, MIR1244-3, FTL,
HLA-DMB, MPO, PTX3, PTPN6
